Gene set: MGS812 Murine age1wk hindlimb PICs cells v satellite cells GSE40523
Species: Mus musculus
Database: Enrichr library SysMyo Muscle Gene Sets
Study: GSE40523
Set type: genes differentially expressed in disease samples or models against controls
Resource: http://sys-myo.rhcloud.com/

Down-regulated or lower (185):
2010204K13Rik, 2310022A10Rik, Aard, Abhd8, Acacb, Acvr2b, Adcy2, Adrb1, Adsl, Afg2a, Aif1l, Ankrd10, Arhgap39, Arhgef7, Asf1b, Atad2, Atad3a, Atl2, Aurka, Birc5, Bok, Brca2, Cap2, Carhsp1, Ccdc86,
Ccnb2, Ccne1, Cct2, Cct4, Cct7, Cdc25c, Cdc6, Cdca3, Cdk1, Cdk2, Cdkn2c, Cenpi, Cenpn, Cenpp, Cep70, Chn2, Chodl, Clspn, Cnot6l, Cobl, Cpap, Cpeb1, Ctnna2, Ctps1, Cyb5r1,
Cyc1, Cyp39a1, Dag1, Dars1, Dgkz, Dipk2a, Dis3, Dkc1, Dll1, Dmrt2, Dnajc15, Dnmt1, Dot1l, E130114P18Rik, Eftud2, Eif3l, Elovl6, Espl1, Fam110a, Fbxo5, Fgf13, Flnc, Frmpd1, Gpc1, Hirip3,
Hjurp, Hnrnpl, Hook2, Iffo1, Ilf2, Ipo5, Irx5, Itga7, Kat2a, Kcne5, Kcnk13, Kdm1a, Knstrn, Larp7, Tbx1, Lmnb2, Macrod1, Maob, Marveld2, Mcm7, Mdh2, Me3, Met, Mgl2, Mmel1,
Mrps22, Mthfd1, Myh8, Naa50, Ncapd3, Neb, Neil1, Nifk, Nol10, Nolc1, Nsl1, Ntn5, Pcbp4, Pclaf, Pdlim4, Pdp1, Pepd, Pex19, Pgap4, Pitx3, Pold2, Pole, Popdc2, Ppan, Prox1os,
Prps1, Psat1, Rapsn, Rb1, Rbm20, Rbmx, Rcc1, Ripply3, Rnf217, Rpa1, Rpp30, Rras2, Rreb1, Rrp15, Rsl1d1, Rtn2, Scx, Serinc2, Sh3bgr, Sh3glb1, Shmt1, Sim2, Six4, Skp2, Slc16a6,
Slc35g1, Smarcd3, Smug1, Sox11, Spc25, Srrt, Stbd1, Stip1, Stk11, Syt9, Tacc3, Tbc1d31, Tbl3, Tbrg4, Tcerg1, Tln2, Tmem117, Tnik, Tpx2, Ttc27, Ttf2, Tube1, Uhrf1, Uqcrc1, Utp18,
Vars1, Blm, Wdr46, Wscd1, Xkr5, Rad51, Xrcc3, Ythdc2, Zfp568, Zwilch
